Set: MCF7 RESVERATROL 10NM 24H
Species: Homo sapiens
Database: Enrichr library Sciplex Drug Perturbation Signatures 2025
Set type: genes differentially expressed after treatment with a drug or compound
Resource: https://jaspar.elixir.no/

Up-regulated or higher (500):
ABCC1, ABHD2, ABL1, ABL2, ACAP2, ACTG1, ADAM15, AGR2, AK7, AKAP9, ANKRD13D, ANKRD27, ANKRD28, ANXA2, AP1S3, APOLD1, APP, APRT, AREG, ARID1A, ARID2, ARIH2, ARMH3, ARPP19, ARTN,
ASAP2, ATF7IP2, ATOSA, ATP5MC2, ATXN1, ATXN2, ATXN7, AUH, AUTS2, AXIN1, B4GALT1, BAX, BAZ2A, BCAS3, BCKDHB, BCL7A, BCLAF1, BLTP2, BMP7, BMPR2, BRD4, BRK1, BTAF1, BTBD1, BUD23,
CALR, CAP1, CARNMT1, CATSPERG, CCDC138, CCDC83, CCNY, CD109, CDC14A, CDC37, CDC73, CDK5RAP1, CDPF1, CDYL2, CELSR2, CEMIP2, CEP135, CHCHD2, CHCHD6, CHEK2, CHST15, CKAP5, CLASP2, CLDN4, CLNS1A,
CLSTN1, CLU, CMSS1, CNKSR3, CNNM2, COA1, COASY, COBL, COG5, COL18A1, COP1, COPG2, CPT1A, CREBBP, CRK, CSDE1, CSE1L, CSNK2A2, CSTPP1, CTBP2, CTCF, CTNNA3, CTNND1, CUTA, CXXC5,
DAAM1, DAD1, DAND5, DBF4, DCAF11, DCAF5, DHFR, DIP2B, DLG5, DLGAP4, DMXL2, DNAAF9, DNAJB6, DNM2, DNMBP, DNPEP, DOCK1, DSCAM, DSTYK, DTNB, DYRK1A, ECHS1, EEF1A2, EEFSEC, EEIG1,
EFL1, EGFR, EIF1, EIF2AK2, EIF3D, EIF4G3, EIF5B, ELOF1, EML4, EMP2, EPS15, ERC2, ERGIC1, ERRFI1, ETFA, EXOC6, EXPH5, FAM120A, FAM133B, FAM174B, FBXL17, FBXO11, FDFT1, FMN1, FOS,
FOXJ3, FOXO3, FOXP1, FUCA2, FXYD3, FZR1, GALNT10, GAPDH, GAREM1, GCLC, GDNF, GFPT1, GID8, GNA14, GNAI3, GNPTAB, GOLPH3, GPHRA, GPRC5A, GREB1, GSE1, GSN, GSPT1, GTF2F2, GTF2I,
HECTD1, HIPK2, HNRNPA0, HNRNPA2B1, HNRNPF, HNRNPM, HOMER1, HSPD1, IARS1, IDE, IER2, IFI27, IFI6, IMMP1L, INPP5B, IQCN, ITFG2, ITGA2, ITGAV, ITGB4, JAK1, JARID2, KAZN, KDELR1, KHSRP,
KIF14, KIF23, KMT2C, KNTC1, KRT19, LAD1, LARP4B, LARS2, LCORL, LGALS3, LIMD1, LMAN2, LOC112694756, LRCH1, LRIF1, LRIG2, LRP8, LRRC41, MACF1, MAP3K20, MAP4K3, MAP7, MAPK1IP1L, MAPK9, MARK2,
MARK3, MARK4, MBNL1, MCCC1, MCFD2, MCM7, MCM9, MDM2, MED12, MED13, MED15, METTL16, MIA2, MIA3, MIDEAS, MLLT10, MMAB, MPZL3, MRPL13, MRPS18B, MTPN, MUC5B, MYADM, MYH9, MYL6,
MYO1D, MYO5C, MYO9A, NAA15, NAALADL2, NBEAL2, NCOA2, NEBL, NECAB1, NECTIN2, NEDD9, NEK7, NELFA, NEO1, NHERF1, NIPAL2, NKRF, NOS1AP, NPDC1, NRF1, NSD3, NUFIP2, NUP133, OCIAD1, OFD1,
OSBPL10, OSBPL1A, OSBPL9, OSGIN2, P4HB, PALLD, PARD6B, PATJ, PBX1, PBX3, PCBD2, PCDH9, PDCD6IP, PDE8A, PDPR, PEAK1, PER2, PERP, PFKP, PHYKPL, PIAS1, PIF1, PIGL, PKM, PLPP3,
POM121, POTEF, PPCDC, PPHLN1, PPIB, PPP1CB, PPP4R2, PRDX1, PRKCI, PROC, PRPF3, PRPF8, PSMA5, PSMB5, PSMD12, PSMD3, PSMD6, PTBP1, PTEN, PTPN12, PTPRA, PTPRE, PTPRK, PTTG1IP, PUM3,
QKI, QRICH1, R3HCC1L, R3HDM2, RAB10, RAB1B, RAB31, RABGAP1L, RAD51C, RALGAPA1, RBM15, RBPMS, RERG, RHPN2, RNF149, RNGTT, RPL10A, RPL15, RPL19, RPL26, RPL28, RPL29, RPL30, RPL31, RPL35,
RPL36AL, RPL37, RPL37A, RPL39, RPL7A, RPL8, RPLP0, RPLP1, RPS10, RPS11, RPS12, RPS15, RPS17, RPS19, RPS23, RPS24, RPS29, RPS9, RSL24D1, RSU1, RTN4, RUNX1, S100A10, SAR1B, SASH1,
SATB2, SCAI, SCAP, SEMA3C, SEMA5A, SEPTIN9, SERBP1, SERF2, SERPINE1, SETD2, SETDB1, SF3B3, SFPQ, SGMS1, SH3GL1, SHQ1, SHTN1, SKA2, SKIL, SLC19A1, SLC1A5, SLC20A2, SLC25A25, SLC25A5, SLC29A2,
SLC38A12, SLC39A11, SLC7A1, SLC9A1, SMG1, SMG9, SMIM14, SND1, SNRNP200, SNX9, SOD1, SOS1, SPIRE1, SRP72, SRPK2, SS18L1, SSH2, SSR2, ST14, ST3GAL1, ST6GALNAC2, STAT1, STAU1, STK38L, SYT12,
SYTL2, TACSTD2, TAPBP, TBC1D8, TBCE, TBL1XR1, TCF7L2, TENT4B, TFF1, THSD4, TIAM1, TLK2, TM7SF2, TM9SF3, TMEM131, TMEM192, TMEM87A, TMPRSS4, TNPO1, TNPO3, TNRC18, TNRC6A, TPD52, TPI1, TPM4,
TPT1, TRAM1, TRIM37, TRIO, TSC22D1, TSEN2, TSLIG1, TUBD1, TYW1B, UBAP2, UBE2G1, UBE2H, UBE3C, UBTD2, UBXN2A, USP34, USP36, USP47, VCL, VPS13D, VPS45, VPS72, VPS8, WAC, WWP2,
XBP1, XPO1, XPO6, XRCC2, XRCC6, XYLT2, YME1L1, YWHAZ, ZC3H18, ZCCHC7, ZDHHC9, ZFAND3, ZFP64, ZMYM4, ZMYND8, ZNF106, ZNF141, ZNF148, ZNF217, ZNF292, ZNF518A, ZNF710, ZNRF3, ZSWIM5, ZXDC

Down-regulated or lower (498):
AARS1, ABCA12, ABCA5, ADAM22, ADARB1, ADCY1, ADIPOR2, ADNP, AFAP1, AFF4, AGO2, AGPAT3, AK3, AKAP1, AKAP10, ALCAM, AMZ1, ANKRD11, ANKRD17, ANO10, ANP32B, AP1B1, AP1G1, ARFGEF1, ARHGAP12,
ARHGAP35, ARID4A, ARL15, ARL3, ARPC2, ASAP1, ASCC1, ASCC3, ATAD2, ATG5, ATP11B, ATP2A3, ATP9A, ATXN7L1, BAZ1A, BAZ1B, BCAS4, BICD1, BOD1L1, BRD10, BRD3, BRIP1, BRWD1, BTBD7, CALCR,
CALU, CAMTA1, CAPNS1, CAPZB, CASP8AP2, CASZ1, CBX5, CCAR1, CCDC170, CCDC6, CCND1, CCNI, CD151, CDC42, CDK13, CEBPZ, CELSR1, CERS6, CFDP1, CHCHD3, CHD4, CHD6, CHD8, CHPT1, CLASP1,
CLIC1, CLSTN2, CLTC, CMTM4, CNOT2, CNOT4, COPB1, COQ10B, COX6C, CPA6, CPSF2, CPSF7, CRCP, CREBRF, CRIP2, CRTC3, CRYBG1, CTNNBIP1, CTSD, CTTN, CUL5, CUX1, CYP1B1, CYRIB, DCAF1,
DCAF7, DEK, DENND1A, DEPTOR, DGKH, DHX29, DHX32, DHX57, DIAPH1, DLC1, DLG1, DMXL1, DNAJC1, DNAJC22, DSTN, DYNC2I2, EDEM3, EEIG2, EFNA5, EIF2S1, ELF2, ELOVL6, EMC3, EPB41L5, EPCAM,
EPHA7, ERBB4, ESCO1, ESYT2, ETF1, EVL, EXOC2, FAM120B, FBP1, FBXL20, FCHSD2, FHIT, FNBP4, FRMD5, FRYL, FTH1, FTO, FUT8, G3BP1, GABPB2, GALC, GALNT3, GAS2L3, GATA3, GATAD2B,
GFRA1, GMCL1, GNAS, GNB1, GNGT1, GOLGB1, GPATCH2, GPC6, GRB14, GRB2, GREB1L, GRN, GSR, H2AX, H2AZ1, H2BC5, HACD3, HDLBP, HERC4, HIP1, HIPK1, HM13, HNRNPC, HP1BP3, HS3ST3A1,
HSPB1, ICMT, IDI1, IFITM3, IFNAR1, IFT88, IGF1R, IGFBP4, IGFBP5, INPP4B, IP6K1, ITGB5, ITPK1, ITPR2, ITPRID2, IVD, JMJD1C, KCNK1, KDM4A, KDM4B, KHDC4, KIAA0319L, KIAA1958, KIF1C, KITLG,
KMT2A, KMT5B, KPNA6, KSR2, KYNU, LARP1, LARP1B, LDLR, LETMD1, LIMK2, LRBA, LRP1B, LRPPRC, LRRC75A, LURAP1L, MALRD1, MAP2K2, MAP2K5, MAP3K3, MAP4K4, MAP4K5, MARF1, MASTL, MAVS, MBD5,
MBNL2, MBTD1, MBTPS1, MCU, MED13L, MED14, MEIS2, MICU2, MKI67, MOB1A, MON2, MPHOSPH10, MPZ, MRTFA, MSI2, MTDH, MTSS1, MUC16, MXD1, MYBL1, MYH10, N4BP2L2, NAP1L1, NBR1, NCAM2,
NCOA3, NDUFV3, NELFCD, NEMF, NF2, NFAT5, NHP2, NPAS3, NPEPPS, NPNT, NPTN, NRCAM, NRDC, NSD2, NSMCE2, NUCKS1, NUDCD3, NUMA1, NUP155, NUP210, NUP58, NUP88, PACSIN2, PARD3, PBRM1,
PCBP2, PCDH7, PCED1B, PCNX1, PDXDC1, PEBP1, PFN1, PGCKA1, PHB2, PHF21A, PHIP, PICALM, PIK3R1, PIKFYVE, PIP4K2A, PKP4, PLEKHA7, PLOD2, PLXND1, POC1B, POC5, POLDIP3, POLK, POLR2A, POM121C,
PPDPF, PPFIBP1, PPM1H, PPM1L, PPP3CA, PPP4R1, PRDX4, PREX1, PRKCA, PRKDC, PRKG1, PRRC2B, PSMA7, PSPC1, PTGES3, PTPN1, PTPN4, PTPRG, PUS7, RABEP1, RABGAP1, RACK1, RAD51B, RALGAPB, RALGPS2,
RAPGEF1, RB1, RCOR1, REEP3, REST, RGS17, RGS6, RHOBTB3, RIC8B, RIGI, RMND1, RND3, RNF13, RNF150, RNF24, RPL13A, RPL3, RPN1, RPRD2, RPS6KB1, RPS8, RSBN1L, RSF1, RYK, SACK1B,
SAMD12, SAMD8, SAP30BP, SAPCD2, SCAF8, SCAPER, SCARB2, SCD, SENP6, SENP7, SEPTIN6, SERPINA2, SETD3, SFMBT2, SGO2, SH3GLB2, SH3KBP1, SHISA9, SIDT1, SIN3A, SLC24A3, SLC25A2, SLC25A43, SLC35E1, SLC35E2B,
SLC35F5, SLC38A1, SLC39A6, SLC44A1, SLC7A2, SLC9A7, SLCO3A1, SMC4, SNX14, SNX4, SORT1, SOX4, SPATA13, SPG7, SPOP, SPTLC2, SPTSSB, SRGAP1, SRRM2, STAM, STARD10, STC2, STK39, STT3B, STXBP4,
SULF2, SUMO2, SUPT16H, SUSD6, SUZ12, SYNE2, SYNJ1, SYTL4, TAB2, TANC1, TANC2, TAOK3, TASOR, TBC1D5, TBC1D9, TBC1D9B, TEAD1, TECPR2, TET2, TEX14, THOC2, THRB, TIAL1, TMBIM6, TMCC1,
TMEM150C, TMEM164, TMEM178B, TMOD3, TMX1, TNK2, TOM1L1, TOM1L2, TOP2B, TOPBP1, TPD52L2, TPR, TRA2A, TRERF1, TRIM33, TRIM44, TRIP12, TRPC1, TRPS1, TSC22D2, TSPAN13, TSPAN14, TTF1, TTLL10, TUBA1B,
TUFM, TULP4, TXN2, UACA, UBAC1, UBR2, UBR3, UBXN7, UEVLD, UNC13B, USF3, USP14, USP32, USP37, USP9X, UTRN, VAPB, VCP, VMP1, VPS13A, VPS13B, VTI1A, WDFY3, WDR33, WDR41,
WWOX, XIAP, XPOT, XPR1, XRN1, YWHAB, ZBTB4, ZBTB41, ZC3H14, ZDHHC12, ZDHHC13, ZFHX3, ZFYVE28, ZHX3, ZNF398, ZNF638, ZNF644, ZNF652, ZNF654, ZNF703, ZNF718, ZNRF1, ZZZ3
